Gene list: clofazimine-5277
Species: Homo sapiens
Database: Harmonizome dataset CMAP Signatures of Differentially Expressed Genes for Small Molecules
Set type: small molecule perturbation
Association: gene-small molecule associations by differential expression of gene following small molecule perturbation
Measurement: gene expression by microarray

Increased expression (98):
- ACAA2 (acetyl-CoA acyltransferase 2)
- ACADS (acyl-CoA dehydrogenase short chain)
- AIRE (autoimmune regulator)
- AKR1C1 (aldo-keto reductase family 1 member C1)
- APOE (apolipoprotein E)
- ARID4B (AT-rich interaction domain 4B)
- ARK2N (arkadia (RNF111) N-terminal like PKA signaling regulator 2N)
- ARVCF (ARVCF delta catenin family member)
- ATAT1 (alpha tubulin acetyltransferase 1)
- BCAT1 (branched chain amino acid transaminase 1)
- CACNB1 (calcium voltage-gated channel auxiliary subunit beta 1)
- CASP2 (caspase 2)
- CCL27 (C-C motif chemokine ligand 27)
- CHAC1 (ChaC glutathione specific gamma-glutamylcyclotransferase 1)
- CHRNE (cholinergic receptor nicotinic epsilon subunit)
- CHST5 (carbohydrate sulfotransferase 5)
- CLDN11 (claudin 11)
- CNTN1 (contactin 1)
- CYP24A1 (cytochrome P450 family 24 subfamily A member 1)
- DDIT3 (DNA damage inducible transcript 3)
- DEFA4 (defensin alpha 4)
- DMP1 (dentin matrix acidic phosphoprotein 1)
- DOK2 (docking protein 2)
- DPF1 (double PHD fingers 1)
- DRICH1 (aspartate rich 1)
- EFR3B (EFR3 homolog B)
- EHBP1L1 (EH domain binding protein 1 like 1)
- EPX (eosinophil peroxidase)
- ETV5 (ETS variant transcription factor 5)
- EVI5 (ecotropic viral integration site 5)
- FOXG1 (forkhead box G1)
- FRMD4B (FERM domain containing 4B)
- FYN (FYN proto-oncogene, Src family tyrosine kinase)
- GM2A (ganglioside GM2 activator)
- GRIN2A (glutamate ionotropic receptor NMDA type subunit 2A)
- HNF1B (HNF1 homeobox B)
- HOXC13 (homeobox C13)
- INHBE (inhibin subunit beta E)
- IRS2 (insulin receptor substrate 2)
- ITGB5 (integrin subunit beta 5)
- ITIH2 (inter-alpha-trypsin inhibitor heavy chain 2)
- KCNQ2 (potassium voltage-gated channel subfamily Q member 2)
- KIR2DS4 (killer cell immunoglobulin like receptor, two Ig domains and short cytoplasmic tail 4 (gene/pseudogene))
- KRT83 (keratin 83)
- LAIR1 (leukocyte associated immunoglobulin like receptor 1)
- LINC00260 (long independently transcribed non-coding RNA 260)
- LLPH (LLP homolog, long-term synaptic facilitation factor)
- LRCH4 (leucine rich repeats and calponin homology domain containing 4)
- LUZP4 (leucine zipper protein 4)
- MAFF (MAF bZIP transcription factor F)
- MAML3 (mastermind like transcriptional coactivator 3)
- MAN1A2 (mannosidase alpha class 1A member 2)
- MEF2D (myocyte enhancer factor 2D)
- MIIP (migration and invasion inhibitory protein)
- MPZL1 (myelin protein zero like 1)
- MSR1 (macrophage scavenger receptor 1)
- MYL4 (myosin light chain 4)
- NR4A2 (nuclear receptor subfamily 4 group A member 2)
- NUPR1 (nuclear protein 1, transcriptional regulator)
- OAS1 (2'-5'-oligoadenylate synthetase 1)
- PAX5 (paired box 5)
- PLAC4 (placenta associated 4)
- PRDX2 (peroxiredoxin 2)
- PSG4 (pregnancy specific beta-1-glycoprotein 4)
- RAB6A (RAB6A, member RAS oncogene family)
- RGS12 (regulator of G protein signaling 12)
- RHBG (Rh family B glycoprotein)
- RIC3 (RIC3 acetylcholine receptor chaperone)
- RND2 (Rho family GTPase 2)
- RPL35A (ribosomal protein L35a)
- RUNX1 (RUNX family transcription factor 1)
- SBF1 (SET binding factor 1)
- SCN11A (sodium voltage-gated channel alpha subunit 11)
- SHFL (shiftless antiviral inhibitor of ribosomal frameshifting)
- SHOX2 (SHOX homeobox 2)
- SLC16A3 (solute carrier family 16 member 3)
- SLC43A1 (solute carrier family 43 member 1)
- SLC7A11 (solute carrier family 7 member 11)
- SNPH (syntaphilin)
- SPTB (spectrin beta, erythrocytic)
- ST8SIA3 (ST8 alpha-N-acetyl-neuraminide alpha-2,8-sialyltransferase 3)
- SWAP70 (switching B cell complex subunit SWAP70)
- TBC1D22A (TBC1 domain family member 22A)
- TBC1D22B (TBC1 domain family member 22B)
- TBX3 (T-box transcription factor 3)
- TBX5 (T-box transcription factor 5)
- TCF7L2 (transcription factor 7 like 2)
- TEF (TEF transcription factor, PAR bZIP family member)
- TNPO2 (transportin 2)
- TREM2 (triggering receptor expressed on myeloid cells 2)
- TRIM29 (tripartite motif containing 29)
- UBE3A (ubiquitin protein ligase E3A)
- VEGFB (vascular endothelial growth factor B)
- VN1R1 (vomeronasal 1 receptor 1)
- WNT1 (Wnt family member 1)
- WNT8B (Wnt family member 8B)
- ZNF37BP (zinc finger protein 37B, pseudogene)
- ZXDB (zinc finger X-linked duplicated B)

Decreased expression (99):
MPP3, GNAZ, ZNF23, CLUHP3, RASSF2, CLDN15, GPR85, GAS2, GLS2, QTRT1, MYOZ3, SAMD9, LZTS3, PPP1R9A, HSD17B14, TBC1D19, STIM1, SLC9A5, CRABP1, RPAP1, DGAT1, CCDC85C, LINC03124, POLR1F, EPHX2,
H2BC4, TYRP1, ERCC6, ZDHHC11, GCNT1, RAI2, ZFHX4, GTF2H4, KLF7, GUSBP3, KIF5A, HOXA4, SRPX, ZNF862, SYNGR3, PDE8B, POM121, PLA2G3, NUDT18, ZMAT5, SERPINA5, PRODH, TXNIP, RPGRIP1L, YY2,
ECHDC3, NME5, KIAA0319L, ARHGEF10L, CNNM4, KLHL25, TMEM158, ARC, PCDHB13, LIN7A, KYAT1, ALOX15, GPR19, TARP, MEFV, DNMT3A, THNSL1, DOK1, ZNF324, PLEKHA2, FGF23, SLC67A1-AS, ATG2A, TAOK1, SSBP3,
DMTN, VAV1, ASPSCR1, NOS1AP, MTCP1, PRSS53, ODAD2, HDAC11, H2BC17, MAPKBP1, CUL9, FLJ22184, MMP3, ZNF204P, FBXL6, SPINK5, LMO2, PIM2, RAB3IL1, CHRM3, S100A7, STEAP1, SIX1, MLYCD
